Set: GSE126219 0 V 1 HALOPERIDOL MOUSE
Species: Mus musculus
Database: Enrichr library RummaGEO DrugPerturbations 2025
Study: GSE126219
Set type: genes differentially expressed after treatment with a drug or compound
Resource: https://rummageo.com/

Up-regulated or higher (279):
Fkbp5 Arhgdia Arid5a Hapstr1 Hapln1 Nampt Rpl36al Slc20a2 Ewsr1 Qsox1 Gna14 Etfb Zfp281 Crip2 Rcvrn Tmem200a Apom Fnip1 Nlrx1 Zfp1 Tia1 Prss51 Asb8 Uxs1 Rogdi
Hexim1 Pmm1 Abhd17b Rnf169 Tgfbi Adrm1 Ccnyl1 Vash2 H1f0 Rnaseh2a Noct Cmc4 Shmt2 Cage1 Erich6 Rmp24 Slc75a1 Mbd4 Apod Otud4 Prtn3 Gmps Uqcrq Itgax Itga2b
Pdk1 Bclaf3 Jdp2 Bcap29 Gusb Rbm11 Mri1 Mthfr Rsph6a Slc2a8 Trmo Tacc1 Gar1 Rgl3 Gtf2b Zfp36l2 Ddx27 Fam117b Cox6a1 Ankrd29 Ing5 Sec24d Taf4b Trmt6 Fbxl4
Tsc22d3 Slc30a1 Hbp1 Gapdh Hps3 Ccdc180 Ccdc71l Gpr146 Pgk1 Usp54 Dgat2 Zc3h6 Mthfd2 Ciapin1 Gsto1 Rbm3 Ankrd13b Pgam1 Dnajc2 Srsf5 Haghl Cebpd Nsun2 Cog2 Mrpl11
Rpl24 Rab44 Abhd11 Eif4h Cdk6 Crip1 Camk2b Limk2 Chst14 Mkrn1 Ybx3 Bclaf1 Stx1b Zfp639 Cirbp Plppr3 B3gnt5 Abhd15 Slc25a5 Zmynd19 Irf2bpl Cenpb Slc27a1 Cdt1 Ap3s1
Dqx1 Vars1 Dach1 Ucp2 Phc2 Ahcy Abhd12 Palm Fgl2 Ffar1 Vma12 Chka Zfp523 Zkscan14 Dtx3 Cox6b2 Rad9b Psat1 Lmna Sod2 Tent5a Sapcd1 Pals2 Hcar1 Parl
Slc7a5 Pole3 Asb6 Taldo1 Cilk1 Necap1 Saxo5 Arl5a Dnajc6 Hvcn1 Gtf2a1 Ubr7 Pou6f1 Nudt8 Btn2a2 Tbrg4 Slc25a36 Gpr55 Tmem269 Accs Rnf125 Idh3g Nuak2 Relt Usp1
Cfap45 Zmiz2 Sulf2 Klf6 Sh3kbp1 Zxdc Lrp1 Hint1 Mif Ccno Hcst Deptor Gng10 Larp1b Thg1l Preb S100a6 Uri1 Ndufa10 Efnb3 Epop Rftn1 Ssr4 Snrpf Rbck1
Herpud2 Tceanc Slc6a6 Adamts17 Spns3 Cttnbp2nl Tut1 Myc Sipa1l1 Rpl29 Klf9 Gpank1 Dyrk3 Nhlrc4 Cd68 Zkscan5 Nadsyn1 Dhx40 Arrdc2 Rpl3l B4galnt1 Eeig2 Borcs6 Rsrp1 Sh3bgrl3
Prodh Casr Bcl6 Slc9a8 Nceh1 ZNF362 Fstl1 Eif2s2 Atp5mc1 Ppp1r12c Erap1 Ndst2 Slc7a8 Dlk1 Eif2b3 Fam53a Etaa1 Adamts1 Matk Lgals3bp Rab7b Tsacc Bri3bp Rtraf Chmp1a
Map1s Flot2 Dok1 Mfsd1 Cfl1 Pcif1 Cst7 Cd53 Asph Gpcpd1 Tmem158 Pnisr Man2b1 Slc25a30 Atp8b3 Lrrc66 Gsr Ralgps2 Dtymk Septin8 Arrdc4 Fndc11 Lrif1 Rpl6 Atf3
Nt5dc1 Armcx5 Trim35 Nap1l1

Down-regulated or lower (480):
Cd81, Gfi1b, Mlxipl, Ppp1r13b, Ctps2, Vsir, Obsl1, Nkx2-3, Cflar, Klf10, Tspan4, Shisa5, Prkcd, Satb1, Dnajb6, Slc19a3, Cd74, Herpud1, Yrdc, Sash3, Ncr1, Ttc9c, Dnajb1, Men1, Ptgs2,
Ldlr, Snu13, Mmadhc, Ccdc120, Tes, Trh, Pex19, Sftpb, Ppp1r11, Prmt2, Trmt2a, Bin2, Triobp, Limd2, Lck, Rcbtb2, Ate1, Mccc2, Rps27a, Prkag2, Bin1, Trim47, Plek, Bysl, Lrrc32,
Lztfl1, Mfng, Fam120b, Gng11, Ssmem1, Tmem138, Pak4, Lif, Dapp1, Tmem40, Isg15, Rarg, Uhrf2, Hey1, Nr4a2, Ccdc69, Srprb, Aldoc, Ehbp1l1, Wls, Irf8, Dctd, IFI27L2, Sdc4, Gpr45,
Ric8a, Dynll1, Utp11, Atg16l2, Gabpb1, Cog6, Map1lc3a, Slco4a1, Gprc5c, Lpar1, Ly6d, Cacna1b, Ywhab, Agpat3, Nrros, Sstr2, Shisa8, Arl5c, Tmem178, Sgip1, Il18, Tnfrsf13c, HLA-DOB, Atp6v1g1, Gramd1a,
Nfkbiz, Tcf19, Dusp6, Lta4h, Elk3, Inka1, Pard3, Bmal1, Tspan6, Snx3, Il10ra, Slc16a13, Aplp2, Mettl23, P2rx1, Pycr2, Zfp710, Smad9, Trip10, Bdh2, Rnasel, Marcksl1, Dbp, Mtmr14, Vegfc,
Areg, Rbm5, Plxdc2, Oxct1, Dock10, Cd5, Pygm, Lims1, Pank1, Rexo4, Slc25a11, Sh3gl1, Taf6l, Ampd2, Rbm6, Bex3, Trp53i11, Rgs18, Snx1, Cyld, Taf12, Nherf1, Trmt1l, Fzr1, Ccr9,
Cass4, Pcyt1a, Cd83, Slc25a25, Fubp1, Saraf, Armcx1, Chordc1, Ensa, Btd, Nfkbid, Cyba, Chad, Dusp26, Arfgap1, Prdx2, Rab8a, Ier2, Hoxd1, Umps, Sh2d3c, Cd86, Hnrnpc, Cdca2, Akap8l,
Myct1, Slc25a33, Cdc23, Pde7a, Ccdc90b, Glmp, Dmtf1, Trmt10a, Rspry1, Cd200r1, Sde2, Parm1, HLA-DQA1, Crlf3, Arid5b, Gtse1, Cbr1, Smox, Srebf2, Cmtm7, Cd79b, Ltb, Rhof, Prps1l1, Comt,
Sh3bp5, Socs5, Gimap1, Rabgef1, As3mt, Rheb, Pqbp1, Cyp51, Gba2, Scarf1, Hsph1, Prrg3, Mblac1, Camk2d, Fut7, Rmc1, Mgmt, Ccnl1, Cyb5a, Cfdp1, Meis1, Hoxa10, Tpst2, Socs2, Ntaq1,
Ptpn5, Hrh2, Tnfrsf1b, Tec, Sdc1, Kif23, Tsen15, Icam2, Zfp207, Banp, Slc7a7, Cd44, Pax1, Hsbp1, Ptp4a3, Tspan14, Map3k8, Gucy1a1, Isy1, Ptpn6, Rapgef3, Fdft1, Ifrd1, Rtf2, Tcf15,
Pomgnt2, Zc2hc1a, Evi2b, Lrrc8c, Hbegf, Gabarapl1, Glipr1, H2az2, Inpp5b, Arap2, Maged2, Dbx1, Prkd2, Pla2g15, Ammecr1l, Map2k1, Fam32a, Coq10b, Sgsm1, Eya2, Ddx4, Ifnar2, Sft2d1, Sting1, Trp53inp2,
St3gal2, Tiprl, Cxcl16, Anxa6, Dvl2, Tbc1d31, Gch1, Hat1, Rrad, Snai3, Spi1, Pop4, Cdc42ep3, Cbx1, Ccdc191, Vav1, Insig1, Ssbp2, Rgl1, Siah2, Il15, Tmem41b, Ap4s1, Hspa8, Gpr50,
Rai2, Zeb2, Tbc1d10c, Arhgef3, Gcnt1, Lrrfip1, Rhog, Hmgcr, Rnf5, Tifa, Tnfaip8l1, Cops4, Galnt14, Tsc22d2, Clec12a, Sorbs1, Cpxm1, Rab20, Fli1, Lrrc75a, Tnip1, Lxn, Kcnh2, Apold1, Plk3,
Vangl1, Heatr6, Lpp, Tgif1, Slc4a2, Gadd45b, Gpr135, Mrrf, Sdf2, Nicol1, Cbfa2t3, Phlda1, Vegfa, Pcyox1l, Gypc, Cep19, Sirt2, Cnn3, Tnfaip2, Pim3, Traf4, Cd27, Vgll4, Fdps, Ccrl2,
Ube2b, Copz1, Lsp1, Ccnf, Brwd1, Blnk, Cdk11b, Arf4, Ptpn7, Tspan13, Fgd2, Cyth4, Snx6, Bdp1, Tmem65, Kcnn4, Irf1, Epb41l3, Med29, Fyn, Acot7, Litaf, Chst12, Aagab, Rpgr,
Kmt5a, Il10, Btg2, Coro1b, Sqle, Adrb2, Atg5, Cnpy4, Gpbp1, Il17re, Ldhb, Arpp21, Tsen2, Nfkbil1, Irf2, Pigh, Rag2, Dact1, Rab30, Rilpl2, Lcp2, Arhgef25, Myb, Primpol, Fosl1,
Gpd2, Shld1, Pygb, Retreg1, Il21r, Ncbp2, Rasl11b, Cnrip1, Aurka, Rps6kc1, Cept1, Esam, Sgms1, Ccnt1, Tmem237, Selenok, Ctsd, Cyb561a3, Ints8, Cpox, Uap1, Pank4, Tmem200b, Dusp8, Gcnt2,
Zfp608, Opa3, Nfic, Pgpep1, Mn1, Themis2, Ca2, Lmo2, Fhip1b, Tmem108, Dnmt3a, Bcl11a, Efcc1, Acp2, Ebi3, Msmo1, Fbxo5, Tnfrsf21, Ncoa3, Hes1, Hdac1, Nabp1, Zbtb46, Rnf114, Adcy6,
Cd99l2, Evi2a, Sigirr, Apex2, Dusp1, Egln3, Dipk1a, Crot, Dnajb2, Junb, Gna15, Icam1, G0s2, Dnttip2, Arhgdib, Ttbk2, Creb3, Slc30a9, Jakmip1, Aurkaip1, Ppp1r15a, Grhl3, Tacr1, Tnip3, Rabgap1l,
Tgif2, Armcx3, Pimreg, Ncf1, Gmnn
